Set: GSE131649 6 V 1 HEMIN HUMAN
Species: Homo sapiens
Database: Enrichr library RummaGEO DrugPerturbations 2025
Study: GSE131649
Set type: genes differentially expressed after treatment with a drug or compound
Resource: https://rummageo.com/

Up-regulated or higher (244):
DENND4A, MXD1, APOL2, TGFBR3, ZNF217, HMOX1, TTC39A, AKR1C3, ZNF280C, TXNDC2, NUP153, AAK1, TMEM39A, ITSN1, SRC, SRGN, F2RL2, REEP1, ZKSCAN2, ZC3HAV1, KIF21A, JMJD1C, KLHL11, CASP10, NEFM,
UBR5, HDAC4, TNFRSF9, HBG1, GCNT2, DUSP13A, GABARAPL1, SLC66A1, NSUN3, EPAS1, EFHB, EID3, AKR1C4, ABRA, BMP5, DAPP1, SLFN14, SRXN1, DIPK1A, DNAJB4, ABHD4, BOLA2B, CCRL2, CDH23, UNKL,
LIPH, LEPROT, TRIB1, B3GNT7, METAP1, HMCN1, IFI16, APOL1, VDR, GSTM3, AP1G1, NQO2, IFITM10, SYNJ2, BCAN, ECM1, IL1R2, ZNF746, GCLC, GADD45G, PRMT8, AKR1C2, VDAC2, AFG2A, FGD6,
SLC48A1, CPEB4, PROC, ZFAND5, SECISBP2L, MAFG, BLTP3B, UFD1, H2BC13, CHD8, HAPSTR1, EPHA3, AP1M2, SPINK13, DMTN, PHACTR1, BCL9L, INO80, BRIP1, ADH1C, AFF1, ITGAX, SGSH, TXNRD1, RFX3,
MED13, CALB1, CPEB2, LRRC3C, THBD, PIM2, TM4SF19, BACH2, PRKCB, TBK1, DCUN1D3, MAP3K2, TAFA3, PHTF1, DSCAM, CA13, NPLOC4, FAM219A, NR2F2, SOCS1, TFAP2B, NAPSA, RANBP2, CPPED1, CXCL8,
CTSL, GCLM, HSPB8, IL10RA, ZFYVE26, HBG2, ASPH, HELZ, ATP6V1B2, CEACAM8, FTL, MLLT11, PCDHB16, IL1R1, SPRR2F, LRRIQ4, FAM13B, ABCB6, C11orf71, IL1A, STON2, KIAA0319, TLR1, GTF3C1, PPP2R2D,
RNASEL, CASP8, FTH1, ZKSCAN1, NACAD, TMEM245, GSR, NCF2, PELI2, SELENOI, OSGIN1, ZBTB38, BICD1, LPIN1, LARP4, PIK3C3, AKR1C1, VMP1, CAMSAP2, SHTN1, TLR6, PSMD11, FBXO30, CSF1, UBL4A,
SLC6A6, TEC, RAB11FIP1, B3GALT9, IKZF4, CHADL, BCL11B, CLDND2, CLSTN1, TNRC6B, HTRA3, KCNAB1, SQSTM1, ARRDC3, CLIP1, TRPS1, HRCT1, PAPOLG, C20orf144, AFF4, BCAR3, TBXAS1, EIF2AK3, PARD6B, PRDM4,
CYB5R1, PSME4, GPR55, TUBB, SAMD8, SLC10A3, KIF3B, SLCO2B1, MCM5, KLHL4, ZFX, DAB2, NAT8, C2CD3, PLPP3, MYT1, HBE1, TDP2, GPC1, SERPINE1, POU2AF1, SLC26A11, GOLGA3, NES, FRG2C,
PRRT3, SPMIP3, ERP27, RC3H1, DNAAF11, NUMBL, TXN2, TRIM16, TRIM56, IDS, BAG1, HCFC1, ARID5B, MAG, NQO1, RAPGEF2, SLC4A1, VWA5A, ABL2

Down-regulated or lower (282):
TPM1 CDC42BPG PYCR2 SERINC2 DCAKD CD163L1 ZCCHC24 LMOD1 ORAI3 RCOR2 RAVER2 BIVM LYL1 ANKRD27 CYTH3 FBXO31 NCAPG2 MND1 SCD PTGR3 PSTPIP2 FANCE FDXR PPP2R5C SOX12
ADCY8 PLXND1 HGSNAT GIT1 MVD SEMA4B ARHGEF19 NT5M SNRNP200 SLC44A2 ARHGAP39 GLIS2 POGK HMGB2 SAP30L C16orf95 MPRIP RAB11FIP4 CTSH CCDC18 OGFOD3 TFR2 CRAT HHEX MEX3B
AURKB ACSS2 MEGF8 GNA11 ANKRD9 MYO1D CDK2 P2RX1 GFI1B DLX4 SH3PXD2A MAP4K2 CHST2 PLD2 SACK1D ASPNAT GAPDHS USH1G MATK CYFIP2 BMX TNRC18 SEPTIN8 MANBA GALNT12
SLC25A23 ASTN1 H3C7 SLC22A5 SCARF1 PGAP2 CHCHD7 DLK1 TRIM25 ADAM22 LARGE2 PRSS16 MMP17 RASGRP4 UBXN10 ABCA3 DEF6 DCBLD2 CABIN1 RBP5 KCNH2 MYADM CPNE2 PTGS1 MTCL2
SLC25A39 KLHDC4 PCOLCE RASGRP2 GLB1L2 TESMIN PACS2 FOXM1 ATP2A3 NEK3 ZNF496 STRIT1 PPP1R26 LCNL1 VSIR MYB SLC25A42 CSRP1 SH2D4A CBX2 GPR174 DDIT4 LILRA2 GNG5B DBN1
DAZAP1 FAM234A ESYT1 KCNJ11 ACLY STK10 GLUL SPTBN2 ZNF30 NPTXR MKNK2 KMT5A ZNF792 GTF2IRD1 SLC41A3 PPM1F PHF19 RYR1 STAT5A IGF2BP2 FXYD4 DENND11 ST6GALNAC1 MPP3 FANCI
BTBD2 KLF13 GALM MTHFR ANKS6 KIFC3 FAM171A1 TKFC TTYH3 PAQR4 ROGDI SEPTIN5 ZNF618 ZNF641 HCK SORBS3 ZNF599 PLPPR3 PTPN22 VWDE ZDHHC3 TRIOBP MOCOS CD2 LMO2
PLAG1 RUNX2 CORO2A ELOVL6 P3H4 CBFA2T3 PPIC SLAMF6 VGLL4 ASIC1 BCOR RCC2 HNF1B ATP1B2 RESF1 GYG2 ATP8B2 WWC2 TRANK1 FAM43A TC2N TRIM67 STING1 SEMA5A MVK
HOXB9 CLEC2D PCYT2 RASSF3 CCM2 CFI CCDC88C DGKZ GDA STAT5B RAB11FIP3 PPP1R9B PCSK9 PBXIP1 FAM178B RALGAPA2 TCF19 MNX1 PLXNC1 GUSB NOTUM NCOR2 SELENON GRK2 RBMS2
KHNYN ALDH4A1 TM7SF2 HSD17B7 GRAP2 SMPDL3B CRISP3 MS4A4A KCNN1 WSCD2 SYT3 ODF2 ZNF595 PFKL UCN MARK4 ZNF318 TMEM9 SENP7 A1CF DNAJC19 POC1A CHST12 SLC41A1 IL40
GCAT RABGGTA PRX MLC1 DLG1 G0S2 MRC2 KCTD15 POU4F2 CLEC9A THEMIS2 TIPE1 CCDC85C PLCG2 ESRP1 TLE2 ARMC12 FCHSD2 SLC38A10 MECP2 ZNF132 LRRC20 VPS26B FAM171A2 HOXB8
ITPK1 ANKRD63 ITPKA SLC66A3 COL4A2 PIK3R2 TMC6
